# testosterone-2649

Organism: Homo sapiens
Source: Harmonizome dataset CMAP Signatures of Differentially Expressed Genes for Small Molecules
Set type: small molecule perturbation
Association: gene-small molecule associations by differential expression of gene following small molecule perturbation
Measurement: gene expression by microarray

Increased expression (100):
- BTF3P11 (basic transcription factor 3 pseudogene 11)
- TRMT9B (tRNA methyltransferase 9B (putative))
- MUC2 (mucin 2, oligomeric mucus/gel-forming)
- IGL (immunoglobulin lambda locus)
- GSTCD (glutathione S-transferase C-terminal domain containing)
- ALDH1L1 (aldehyde dehydrogenase 1 family member L1)
- ITIH3 (inter-alpha-trypsin inhibitor heavy chain 3)
- ATP6V0A1 (ATPase H+ transporting V0 subunit a1)
- ZNF696 (zinc finger protein 696)
- N4BP1 (NEDD4 binding protein 1)
- VDR (vitamin D receptor)
- NPTX1 (neuronal pentraxin 1)
- TMCC2 (transmembrane and coiled-coil domain family 2)
- ZNF440 (zinc finger protein 440)
- TAT (tyrosine aminotransferase)
- NF2 (NF2, moesin-ezrin-radixin like (MERLIN) tumor suppressor)
- CORT (cortistatin)
- IL4 (interleukin 4)
- PLXNB3 (plexin B3)
- FSTL3 (follistatin like 3)
- GRB10 (growth factor receptor bound protein 10)
- PPP1R15A (protein phosphatase 1 regulatory subunit 15A)
- ARMCX4 (armadillo repeat containing X-linked 4)
- PCDHB8 (protocadherin beta 8)
- HSD17B14 (hydroxysteroid 17-beta dehydrogenase 14)
- CYP3A5 (cytochrome P450 family 3 subfamily A member 5)
- MBD2 (methyl-CpG binding domain protein 2)
- MDFI (MyoD family inhibitor)
- IL2 (interleukin 2)
- POLM (DNA polymerase mu)
- MCAM (melanoma cell adhesion molecule)
- GZMK (granzyme K)
- PURA (purine rich element binding protein A)
- KCNJ5 (potassium inwardly rectifying channel subfamily J member 5)
- RPL23AP32 (ribosomal protein L23a pseudogene 32)
- DTNB (dystrobrevin beta)
- SYN3 (synapsin III)
- COQ8B (coenzyme Q8B)
- SCUBE3 (signal peptide, CUB domain and EGF like domain containing 3)
- LMNA (lamin A/C)
- CSRP2 (cysteine and glycine rich protein 2)
- KCNMA1 (potassium calcium-activated channel subfamily M alpha 1)
- RARA (retinoic acid receptor alpha)
- FLJ22184
- PTGIS (prostaglandin I2 synthase)
- CLPS (colipase)
- PLK4 (polo like kinase 4)
- WNT16 (Wnt family member 16)
- AAK1 (AP2 associated kinase 1)
- ADAMTSL3 (ADAMTS like 3)
- PPP5C (protein phosphatase 5 catalytic subunit)
- AHDC1 (AT-hook DNA binding motif containing 1)
- UPK3A (uroplakin 3A)
- CYP2A6 (cytochrome P450 family 2 subfamily A member 6)
- GABRA2 (gamma-aminobutyric acid type A receptor subunit alpha2)
- IKBKE (inhibitor of nuclear factor kappa B kinase subunit epsilon)
- TRIM25 (tripartite motif containing 25)
- CACNB1 (calcium voltage-gated channel auxiliary subunit beta 1)
- DOK1 (docking protein 1)
- RASGRP2 (RAS guanyl releasing protein 2)
- OR52A1 (olfactory receptor family 52 subfamily A member 1)
- STX7 (syntaxin 7)
- C1QL1 (complement C1q like 1)
- AKAP11 (A-kinase anchoring protein 11)
- ETV7 (ETS variant transcription factor 7)
- EFCAB6 (EF-hand calcium binding domain 6)
- ARHGAP1 (Rho GTPase activating protein 1)
- SLIT2 (slit guidance ligand 2)
- SYMPK (symplekin scaffold protein)
- HOXC8 (homeobox C8)
- MPPE1 (metallophosphoesterase 1)
- NFIB (nuclear factor I B)
- OR2B6 (olfactory receptor family 2 subfamily B member 6)
- ARID3B (AT-rich interaction domain 3B)
- LYL1 (LYL1 basic helix-loop-helix family member)
- CPN2 (carboxypeptidase N subunit 2)
- RGS11 (regulator of G protein signaling 11)
- HLA-DMA (major histocompatibility complex, class II, DM alpha)
- PRPH (peripherin)
- NRN1 (neuritin 1)
- SPINK2 (serine peptidase inhibitor Kazal type 2)
- NR4A1 (nuclear receptor subfamily 4 group A member 1)
- IKBKB (inhibitor of nuclear factor kappa B kinase subunit beta)
- CAMK1D (calcium/calmodulin dependent protein kinase ID)
- SLC25A37 (solute carrier family 25 member 37)
- LTBP2 (latent transforming growth factor beta binding protein 2)
- PTGDS (prostaglandin D2 synthase)
- GABRR2 (gamma-aminobutyric acid type A receptor subunit rho2)
- NCALD (neurocalcin delta)
- NFATC1 (nuclear factor of activated T cells 1)
- CCDC40 (coiled-coil domain 40 molecular ruler complex subunit)
- SLC22A17 (solute carrier family 22 member 17)
- MMP3 (matrix metallopeptidase 3)
- TMEM158 (transmembrane protein 158)
- HOXC5 (homeobox C5)
- KCNS1 (potassium voltage-gated channel modifier subfamily S member 1)
- ATF7IP (activating transcription factor 7 interacting protein)
- TRAF3IP2 (TRAF3 interacting protein 2)
- IGFBP5 (insulin like growth factor binding protein 5)
- CD1B (CD1b molecule)

Decreased expression (100):
H2BC11, SUN2, GINS4, SLC26A6, RFTN1, DUSP13B, GAMT, PC, PLCB3, ZNF669, RAB8B, PRICKLE3, MTNAP1, PEX26, GPR19, IPO8, C14orf93, LOC642236, COL4A5, EHD3, LIN7A, SOX12, GIT1, PDIA3, PADI1,
PDGFRL, INTS9, PRSS22, FBXL2, SGK1, H2BC17, HIRA, TRPM4, CHKB, AFF4, GRB7, DHX35, EFNA3, PLEKHO2, EHMT1, MC1R, ZNF652, FBXW12, DAGLA, CARD8, CLDN15, WRN, LOC390998, RNASEL, C14orf132,
CLSPN, LHX1, COX6A2, SLC8B1, SUZ12P1, IL4R, CSTA, GEMIN8, PRKACG, LINC00115, GIT2, ZNF324, SOX3, BMP4, EXD3, LARP6, SERPINF1, ZNF329, COL9A2, ANKRD40, CNN2, ALPK1, ZNF665, FPGS, MXD3,
ASTN2, CWC25, KCNN4, LRRC8E, ST3GAL5, ATG2B, COG4, HLA-J, SLC46A3, OTUD3, RPAP2, ARHGEF16, GLI3, KAT2A, KCNS3, DSCAM, KDM5C, STK16, RAC3, EIF2S3, EXTL2, LYPD3, IKZF5, FCHSD2, COPS7B
